Organism: Homo sapiens
Source: Enrichr library LINCS L1000 Chem Pert Consensus Sigs
Set type: genes differentially expressed after treatment with a drug or compound
Resource: https://maayanlab.cloud/sigcom-lincs/#/Download

Up-regulated or higher (244):
COMP, PSMD2, MXRA7, TBC1D31, UCHL1, EGR2, MMP10, CYCS, DKK2, SEMA3C, YWHAH, PRPF4, CX3CR1, KCTD12, ITGBL1, CDH11, HPS4, DKK3, DCN, GPRC5A, TUBB4B, ZMAT3, COPS7A, CHMP4A, DNAJC6,
PTPN3, NUDT4, IRS2, COL10A1, TPST1, GAS1, PTGER4, LAPTM4B, SLC37A4, PDGFRA, TFPI2, DHRS2, HOPX, AKAP12, SORL1, CSPG5, TNFRSF21, NUP160, SERPINF1, EHF, TAF2, AEBP1, CLTB, TSPYL5, SKP2,
RFK, MRPS30, PLEKHM1, C1S, GPATCH8, TUBB6, FHL1, COL11A1, RUNX1, LGR4, PDLIM3, DNAAF5, PHTF2, TRIB2, CCNB1, SYBU, ATP10B, HLA-DPB1, CEACAM5, S100A2, SPR, ZDHHC13, ANXA2, CEACAM6, F2R,
KLF4, KCNS3, COL5A2, NPY, IGFBP5, USP7, S100A6, SPAG1, EPYC, TGFBI, PRKAR2B, HS3ST1, HOXA5, MTERF3, TIGAR, MARCKS, ADO, CHAC1, CEBPA, EFEMP1, WT1, AQP3, TCL1A, SERPINE2, GNG11,
S100A10, GGCT, TMEM9B, JMJD6, THBS1, EIF5B, ZFPM2, EEF1A2, OSMR, ECT2, STK39, WDR47, EPB41L4B, ESRP1, NPRL2, WEE1, SRPX2, PRMT3, ANKRD10, RBM3, ALDH1A3, SCG2, LPIN1, NAT1, SNX10,
NUDT1, CAPRIN1, IL13RA2, C1R, ECM1, GSTT1, NCKAP1, RAD23B, HBD, GSTA4, IL18, ARC, FAHD2A, ADCY7, LMCD1, GDF15, SGPP1, FSD1, CDC45, PBK, UBE2E3, LIG1, GNPTAB, FAIM, APOD,
PTGIS, TMPO, CLCC1, SPINK2, SPARC, SFRP4, IGFBP2, CILP, PARP2, TYROBP, HDAC9, TSLIG3A, CCN2, FAM120A, MS4A6A, MGAT2, PCSK1, CRY1, TCTA, KLHDC8A, PNMA8A, THBS2, SYT11, CAPN2, HOXD1,
SUN1, HIGD1A, MMP3, VANGL1, TUFT1, PRR5L, ALCAM, AREG, CDO1, MYH11, TOX3, USP1, FBXO21, IFI6, TUBB3, BAG2, ADH1B, PLS1, UXS1, PHLDA2, AIMP2, PAX5, TXNDC9, ALDH5A1, SLCO1B3,
UFM1, PLN, CCL5, IMPA1, MICAL2, CAB39, TSPAN13, LYPD1, RRS1, CXCL14, HSPA8, ODC1, CD52, TUBB2A, TRIAP1, NAT10, SLC35D1, ECM2, LYN, TRIM22, PTK2, EMP1, MYBL1, TTF2, TMEM267,
KLF10, PLBD1, SLC7A6, ADAM28, CD58, FAP, TSPAN8, LSG1, SLC25A32, DPYSL3, PDLIM2, STARD7, ABCA8, DPYSL2, KHDRBS3, SYT1, FBXO3, PCDH9, TUBGCP3

Down-regulated or lower (247):
ABCG2, ACD, ADGRL4, ADM, AK4, ALDH1A1, ALDH6A1, ANO1, ANO10, ANPEP, APOLD1, ARAP3, ARG1, ARG2, ARHGAP29, ARMCX1, ARMCX2, ARNT2, ASXL2, ATF3, ATP1B2, ATP6V1D, BBOX1, BPI, BTG1,
CA12, CA2, CALML3, CALR, CANX, CAP2, CASP10, CBR3, CCRL2, CD40, CEP350, CFDP1, CLIC4, COMMD10, COX17, COXFA4L2, CPA3, CPS1, CREB3L2, CRLF1, CTAGE9, CTSH, CXCL10, CXCL13, DDIT4,
DDX10, DENND1B, DIAPH2, DLK1, DNAJB9, DOCK1, EEF1D, EFNA1, EIF3A, EIF4EBP1, EMX2, ENPEP, ENPP1, ENPP2, EPHX1, FAM114A1, FAM117A, FAM13A, FASN, FBN2, FCGBP, FGFR1, FIS1, FLOT1, FLT1,
FN1, FOLR1, FTH1, GAS6, GJA4, GK, GLRX, GRAMD2B, GSDMB, GSTO1, GUCY1A1, HAS2, HBP1, HERPUD1, HIPK2, HLA-DQA1, HMOX1, HSP90B1, HSPA5, HSPD1, HSPG2, IDO1, IGSF1, INSIG1, INSR,
IRF6, ITGA6, ITPKB, IVNS1ABP, JCHAIN, KAT6A, KAT6B, KCNJ15, KCNJ2, KCNN3, KLK5, KRT14, KRT5, LAMA5, LAMB1, LDB2, LITAF, LPXN, LTA4H, LTF, LXN, MAF, MAGED2, MAN2A1, MAST4,
MCTP1, MET, MGLL, MID1, MLPH, MORF4L2, MS4A3, MSN, MT1E, MT1F, MT1G, MT1H, MT1HL1, MT1M, MT1X, MXI1, NANOG, NDN, NDRG1, NDUFS4, NEFM, NES, NQO1, NSFL1C, NUPR1,
OLFML2A, OPHN1, OXSR1, P4HB, PBX1, PCK2, PDE2A, PDGFC, PEG3, PELI2, PHACTR2, PHGDH, PLCB1, PLIN2, PLPP3, PLVAP, PNRC1, PODXL, PRDX3, PSMD10, PSTPIP2, PTEN, RAB13, RAB38, RBM34,
RBM47, RBPJ, RFX5, RGCC, RGS10, RIMS2, RNF24, RRBP1, RYBP, S100A7, S100P, SAMSN1, SASH1, SAT1, SCD, SCD5, SELENBP1, SELENOP, SEMA3F, SEMA6A, SERPINA1, SETBP1, SFRP1, SHMT2, SLC14A1,
SLC16A1, SLC1A1, SLC25A37, SLC25A6, SLC26A2, SLC2A3, SLC30A1, SLC35B1, SLC7A11, SLCO4A1, SLPI, SNRPB, SNX5, SORBS2, SOX9, SPRY1, SRC, SRGN, ST3GAL6, STUB1, TBL1X, TBX3, TCN1, TCTN2, TES,
THBD, TMEM230, TMEM45A, TNF, TNFSF10, TNNT1, TNS3, TSHR, TXNIP, UBE2B, VAT1, VEGFA, VEGFC, WAC, WBP1L, WDR6, XBP1, YIPF6, ZBTB20, ZC3HAV1, ZNF395, ZNF91

Gene list: Anabasine
